CPC013 SKB 24H-BRD-U82589721-10.0
Homo sapiens, Enrichr library LINCS L1000 Chem Pert

Set type: genes differentially expressed after treatment with a drug or compound
Resource: https://clue.io/

Up-regulated or higher (177):
ABCF1, ABCG4, ABI2, ABI3BP, ACTL8, ADAMTS8, ADRA1A, ADRA2B, ADSL, ALDH3A1, ALDH3A2, ALX3, ANAPC5, ANKLE2, APLP2, ARG2, ASB4, ASMT, ATP2A3, ATP5MJ, AURKA, AZGP1P1, B4GALT1, BAHD1, BNIP3L,
C6orf62, CACNA1I, CALD1, CALU, CARD8, CASP10, CASP3, CASP6, CBX4, CCNC, CCND2, CCND3, CD82, CDC42BPA, CHML, CLCNKB, CLDN7, CLOCK, CLTB, COQ8A, CORIN, CSNK1D, CTRL, CYLD, CYP2A7,
DAG1, DAP, DCAF11, DDB1, DDB2, DEPTOR, DIPK2B, DMTF1, DNAJC16, DNAJC24, DPF2, DTNA, DUOX2, DYNC1LI1, DYNLT1, EDA2R, EHD1, EHD2, EIF4EBP1, EN1, ENTPD4, EPB41L1, EPHB2, EPS15, EPS8,
ERAP1, ERG28, FAM234B, FN1, FRZB, FSCN1, GALNT2, GHRHR, GOLGB1, GPAA1, GPR137, GPR50, GRB10, GUCA1A, GUF1, HAB1, HACL2, HAVCR1, HCFC2, HCG4B, HDC, HIGD1A, HMGA2, HSPG2, HUNK,
IGHM, IGSF3, IGSF9B, IL16, INHBE, INPP1, IPO13, IQCH, ITGA2B, ITGB5, ITGB6, ITIH4, KCND3, KCNS3, KLRC3, LHFPL6, LIG3, LILRA2, LIPA, LMF2, LOC100170939, LOXL1, MBNL1, METTL4, MPC2,
MYO1F, NOC2L, NPBWR2, NPM1, NPR2, NRP2, NUBP2, NUP85, NUSAP1, OTOF, OXA1L, PAX8, PAXBP1, PGRMC1, PIGF, PIP, PKLR, PLXNA1, PNP, PPID, PPP1R17, PPP2R5D, PSORS1C2, PTK2B, PTPN13,
PTPRJ, RAB31, RAD50, RBMS1, REG1CP, RER1, RGS5, RPAP1, RPL18, SASH3, SERPINA6, SGF29, SIKE1, SKIC2, SLC35A1, SLC3A2, SND1-IT1, SUB1, TAF1A, TALDO1, TANC2, TCP10L3, TRMT5, UGCG, VIPAS39,
WNT7A, WSB2

Down-regulated or lower (132):
- ABCG1 (ATP binding cassette subfamily G member 1)
- ACO2 (aconitase 2)
- ADCK2 (aarF domain containing kinase 2)
- ADH1B (alcohol dehydrogenase 1B (class I), beta polypeptide)
- AGL (amylo-alpha-1,6-glucosidase and 4-alpha-glucanotransferase)
- AKAP1 (A-kinase anchoring protein 1)
- AKAP10 (A-kinase anchoring protein 10)
- AKIRIN2-AS1
- AKR1A1 (aldo-keto reductase family 1 member A1)
- ALDH7A1 (aldehyde dehydrogenase 7 family member A1)
- ALMS1 (ALMS1 centrosome and basal body associated protein)
- AMZ2 (archaelysin family metallopeptidase 2)
- AP5Z1 (adaptor related protein complex 5 subunit zeta 1)
- APBB2 (amyloid beta precursor protein binding family B member 2)
- APOC4 (apolipoprotein C4)
- ARNT2 (aryl hydrocarbon receptor nuclear translocator 2)
- ARPC4 (actin related protein 2/3 complex subunit 4)
- ASAP3 (ArfGAP with SH3 domain, ankyrin repeat and PH domain 3)
- ASGR1 (asialoglycoprotein receptor 1)
- ASGR2 (asialoglycoprotein receptor 2)
- ASPH (aspartate beta-hydroxylase)
- ASRGL1 (asparaginase and isoaspartyl peptidase 1)
- ATG4A (autophagy related 4A cysteine peptidase)
- ATXN10 (ataxin 10)
- BCAT2 (branched chain amino acid transaminase 2)
- BCL3 (BCL3 transcription coactivator)
- BCLAF1 (BCL2 associated transcription factor 1)
- BID (BH3 interacting domain death agonist)
- BIRC2 (baculoviral IAP repeat containing 2)
- BLNK (B cell linker)
- BLOC1S1 (biogenesis of lysosomal organelles complex 1 subunit 1)
- BRCA2 (BRCA2 DNA repair associated)
- BZW1 (basic leucine zipper and W2 domains 1)
- CA4 (carbonic anhydrase 4)
- CADM4 (cell adhesion molecule 4)
- CALCRL (calcitonin receptor like receptor)
- CCDC144A (coiled-coil domain containing 144A)
- CCZ1 (CCZ1 vacuolar protein trafficking and biogenesis associated)
- CD164 (CD164 molecule)
- CD27 (CD27 molecule)
- CD53 (CD53 molecule)
- CD69 (CD69 molecule)
- CDC40 (cell division cycle 40)
- CDK4 (cyclin dependent kinase 4)
- CDSN (corneodesmosin)
- CFAP410 (cilia and flagella associated protein 410)
- CHD7 (chromodomain helicase DNA binding protein 7)
- CHMP6 (charged multivesicular body protein 6)
- CHRNA3 (cholinergic receptor nicotinic alpha 3 subunit)
- CHRNA4 (cholinergic receptor nicotinic alpha 4 subunit)
- CHRNB1 (cholinergic receptor nicotinic beta 1 subunit)
- CHRNG (cholinergic receptor nicotinic gamma subunit)
- COASY (Coenzyme A synthase)
- COLQ (collagen like tail subunit of asymmetric acetylcholinesterase)
- CROCC (ciliary rootlet coiled-coil, rootletin)
- CTSS (cathepsin S)
- DENR (density regulated re-initiation and release factor)
- DHRS7 (dehydrogenase/reductase 7)
- DLEC1 (DLEC1 cilia and flagella associated protein)
- DNAH3 (dynein axonemal heavy chain 3)
- DPM3 (dolichyl-phosphate mannosyltransferase subunit 3, regulatory)
- DSG2 (desmoglein 2)
- DUSP22 (dual specificity phosphatase 22)
- ECPAS (Ecm29 proteasome adaptor and scaffold)
- EMP1 (epithelial membrane protein 1)
- ERC2-IT1 (ERC2 intronic transcript 1)
- FAM50A (family with sequence similarity 50 member A)
- FIS1 (fission, mitochondrial 1)
- FN1 (fibronectin 1)
- FOS (Fos proto-oncogene, AP-1 transcription factor subunit)
- FOXG1 (forkhead box G1)
- FOXO4 (forkhead box O4)
- FUBP1 (far upstream element binding protein 1)
- GATA3 (GATA binding protein 3)
- GINS2 (GINS complex subunit 2)
- GLP2R (glucagon like peptide 2 receptor)
- GNG5 (G protein subunit gamma 5)
- GRN (granulin precursor)
- GTF2H3 (general transcription factor IIH subunit 3)
- H2BC8 (H2B clustered histone 8)
- HCAR3 (hydroxycarboxylic acid receptor 3)
- HDAC6 (histone deacetylase 6)
- HESX1 (HESX homeobox 1)
- HEY1 (hes related family bHLH transcription factor with YRPW motif 1)
- HMOX1 (heme oxygenase 1)
- HSD17B11 (hydroxysteroid 17-beta dehydrogenase 11)
- IGFALS (insulin like growth factor binding protein acid labile subunit)
- IKBKE (inhibitor of nuclear factor kappa B kinase subunit epsilon)
- IL1R1 (interleukin 1 receptor type 1)
- ITPR2 (inositol 1,4,5-trisphosphate receptor type 2)
- KCNQ3 (potassium voltage-gated channel subfamily Q member 3)
- KIAA0753 (KIAA0753)
- KIT (KIT proto-oncogene, receptor tyrosine kinase)
- KLHDC2 (kelch domain containing 2)
- KRT12 (keratin 12)
- KRT13 (keratin 13)
- KRTAP9-9 (keratin associated protein 9-9)
- LRP10 (LDL receptor related protein 10)
- MAB21L4 (mab-21 like 4)
- MOG (myelin oligodendrocyte glycoprotein)
- MSH6 (mutS homolog 6)
- MVB12B (multivesicular body subunit 12B)
- MYDGF (myeloid derived growth factor)
- NOSIP (nitric oxide synthase interacting protein)
- NRF1 (nuclear respiratory factor 1)
- NUDT7 (nudix hydrolase 7)
- OXSM (3-oxoacyl-ACP synthase, mitochondrial)
- P2RY13 (purinergic receptor P2Y13)
- PHKG2 (phosphorylase kinase catalytic subunit gamma 2)
- PIGB (phosphatidylinositol glycan anchor biosynthesis class B)
- PLK1 (polo like kinase 1)
- PLS1 (plastin 1)
- PYCR3 (pyrroline-5-carboxylate reductase 3)
- RAP2A (RAP2A, member of RAS oncogene family)
- RRP8 (ribosomal RNA processing 8)
- SHB (SH2 domain containing adaptor protein B)
- SPP1 (secreted phosphoprotein 1)
- STX4 (syntaxin 4)
- SYPL1 (synaptophysin like 1)
- TCERG1 (transcription elongation regulator 1)
- TMEM109 (transmembrane protein 109)
- TUBB6 (tubulin beta 6 class V)
- UBE2J1 (ubiquitin conjugating enzyme E2 J1)
- ZMYM2 (zinc finger MYM-type containing 2)
- ZNF783 (zinc finger protein 783)
- ZNF787 (zinc finger protein 787)
- ZNF79 (zinc finger protein 79)
- ZNF821 (zinc finger protein 821)
- ZNF862 (zinc finger protein 862)
- ZNHIT2 (zinc finger HIT-type containing 2)
- ZNHIT3 (zinc finger HIT-type containing 3)
- ZNHIT6 (zinc finger HIT-type containing 6)
